Gene set: Paracetamol
Species: Homo sapiens
Database: Enrichr library LINCS L1000 Chem Pert Consensus Sigs
Set type: genes differentially expressed after treatment with a drug or compound
Resource: https://maayanlab.cloud/sigcom-lincs/#/Download

Up-regulated or higher (244):
A2M, ACOX2, ACTB, ACTN1, ACTR3B, ADAMDEC1, ADAT1, ADI1, ADRB2, AFP, ALCAM, ANPEP, APOBEC3B, APOE, ARFGEF1, ASF1A, ASF1B, ASPM, B3GNT2, BAX, BCL2, BIRC5, BMP4, BMPR1A, BUB1,
C3, CALML5, CAMK2N1, CCDC47, CCL5, CCNA2, CCNB2, CD44, CD74, CDC20, CDH3, CDK1, CDKAL1, CDKN3, CENPE, CENPF, CENPU, CEP55, CETN3, CHGB, CKS1B, CLDN3, CLGN, CLIC2, CNOT3,
CNR1, COG7, CPM, CPVL, CRABP1, CSTA, CTSD, CTTN, CXCL10, CXCL12, CXCL9, DAAM1, DCAF16, DDHD2, DEPDC1, DEPTOR, DHRS2, DHTKD1, DIRAS3, DKK1, DLGAP5, DLK1, DLST, DPYD, DTL,
E2F2, EFR3A, EMX2, ENPP2, EPCAM, ERGIC2, ESR1, ESRP1, F2R, F3, FAR2, FASTKD3, FEN1, FOLR1, FOXM1, GALNT6, GCA, GINS2, GNA14, GNAS, GRB14, GRIA2, GTPBP8, HAUS4, HBD,
HMGA1, HMGB2, HNMT, HOXA10, HSPA8, IFIT1, IFIT3, IFRD2, IGF1, IMPDH2, INAVA, KIF11, KIF14, KIF15, KIF20A, KIFC1, KLHL9, KRT7, KYNU, LAPTM4B, LGALS3BP, LITAF, LMNB1, LMO2, LMO4,
LRIF1, LYZ, MAB21L1, MAD2L1, MAN2A1, MARCKS, MARCKSL1, MCM10, MCM2, MCM4, MEX3D, MFAP5, MFHAS1, MINPP1, MIS18A, MRPL15, MRTFB, MSH2, MSLN, MUC16, MUC5B, MYBL1, NAA15, NCAPG2, NCAPH,
NEDD9, NEK2, NFKB1, NFKB2, NME1, NME4, NPM3, NR3C1, NUP37, ODAM, OVOL2, OXR1, OXTR, PARM1, PARP2, PCLAF, PCNA, PDAP1, PDE8B, PEA15, PEG3, PEX11A, PHACTR4, PIK3R1, PITX1,
PLCB1, PLEKHB1, PLEKHF2, PLIN3, PLK1, PNMA2, POLE2, PON3, PRKCQ, PRMT1, PRPF19, PRR7, PTX3, QRSL1, RAB27A, RAD54B, RARRES1, RBM3, RBMX, RBPJ, RFC3, RFTN1, RFWD3, ROBO1, RRM2,
RRS1, SCG5, SCGB2A1, SEZ6L2, SF3A2, SFRP1, SLC39A8, SLCO3A1, SMC2, SMURF2, SNRPB, SNTB1, SOSTDC1, SOX9, SPARCL1, SPATS2, SPTSSA, STAR, SUB1, TAGLN2, TARBP1, TESC, TIMM9, TM9SF3, TMED9,
TMEM14B, TMEM223, TNFAIP3, TNFAIP8, TOP2A, TOX3, TRIP13, TSPAN5, TYMS, UBA6, UBE2G2, UBE2S, USP1, VRK1, YWHAB, ZNF274, ZNF91, ZWILCH, ZWINT

Down-regulated or lower (246):
AADAC, ABCC5, ABHD4, ADAM8, ADD1, ADGRE5, ADIRF, AEBP1, AHNAK, ALDH2, ALDH8A1, ALOX5, AMDHD2, ANGPT2, ANGPTL2, ANXA10, APOLD1, AREG, ASNS, ASPN, ASS1, ATF3, ATP11B, BBOX1, BGN,
C5AR1, CBS, CCNL1, CCNL2, CD55, CDKN1A, CEACAM6, CFD, CHAC1, CHPT1, CIB1, CKB, CLC, CLIC3, CNPY3, COL1A2, COL5A1, COL5A2, COLEC12, COMP, CPA3, CREB1, CREM, CRISPLD2, CRNN,
CSRP1, CTBP2, CTH, CTSK, CXCL2, CXCL8, CYFIP2, CYP1A1, CYP1B1, CYP51A1, DCHS1, DDIT4, DHCR24, DLD, DNAJB4, DNAJB9, DUOX2, ECM1, EDNRB, EGFL6, EIF1AY, ELN, EZR, FBLN1, FBP1,
FGR, FKBP11, FN1, FOXO1, FRY, FSTL1, GAREM1, GAS1, GBP2, GDF15, GJA1, GLA, GPM6B, GREM1, GSDMB, GSPT2, GSTM3, GULP1, GZMB, HERPUD1, HMGCS1, HMOX1, HOXA5, HPGD, HSPA1A,
HSPA6, HSPB8, IFRD1, IGFBP4, IKZF1, IL10RA, IL16, IL1RN, INHBA, INPP1, IRF7, IVL, JAG1, JMJD6, KDM5D, KLC1, KLF11, KLF2, KRT13, KRT17, KRT19, LAMB2, LCN2, LEF1, LGALS4,
LRRC15, LRRC32, LY6D, LYST, MAOA, MCCC1, MEF2C, MFAP2, MID1, MLPH, MMP1, MMP12, MMP3, MMP7, MTCL1, MVP, MXRA5, MYH10, NADSYN1, NAMPT, NFATC4, NID2, NOTCH1, NOTCH3, NPC1,
NPTX2, NR4A2, OGT, P3H2, PCGF3, PER1, PFKFB3, PFKM, PGGHG, PHLDA1, PILRB, PLA1A, PLAAT3, PLEKHA5, PLIN2, PLXNB2, PMEPA1, PNISR, POSTN, PPARG, PPP1R16B, PRKCH, PRSS3, PSAT1, PTPRE,
PXDN, RAB11FIP1, RADX, REG1A, RGCC, RGS2, RNF128, RNF38, RPS4Y1, RSRP1, RUBCNL, S100A10, S100A2, S100A4, SARAF, SCUBE2, SDC3, SEC14L1, SEMA6A, SERPINA3, SERPINB4, SERPINB9, SH3TC1, SIK1, SIRT3,
SLC16A6, SLC1A1, SLC1A4, SLC26A2, SLC30A1, SLC38A1, SLC75A1, SLC7A7, SLCO4A1, SORD, SPINK1, SPON1, SPON2, SPP1, SQSTM1, SRGN, SSBP2, STK10, TCIRG1, TCN1, TES, THBD, THBS2, THBS4, TIPARP,
TLR4, TNFRSF1B, TPK1, TPP1, TPSAB1, TPSB2, TPST2, TSPAN13, TTN, TUT7, UCHL1, UFM1, VAMP5, VAT1, VNN1, VTCN1, WDR19, WWC3, YPEL5, ZBTB18, ZNF589
